ACIN1
Homo sapiens, CM4AI KOLF21J CRISPRi Gene Perturbation Atlas, Harmonizome

Up-regulated genes (240):
AADACL3, ADAD2, ADAM7, ADCK1, ADGB, ADGRE5, ADRA1B, AICDA, AIPL1, ALAS2, ALDH1L1, ALLC, ANGPTL5, AOC1, APOL6, ARMCX2, ARMCX5-GPRASP2, ASF1A, B3GALNT2, BARX1, BHLHA15, BIN2, BMP3, BNC1, BPIFB1,
BRDT, BRWD3, BTBD16, C11orf42, C17orf113, C2CD4B, C2orf72, CACNG2, CALML5, CAMK2A, CASQ1, CCDC124, CCDC154, CCDC190, CCNB3, CD8A, CDC7, CDH10, CDH17, CDX1, CFAP74, CGA, CHRM1, CHRNA6, CHRNA7,
CIB3, CIDEA, CLCNKB, CLEC14A, CLEC19A, CLXN, CNR2, CNTN6, COL9A2, CSF1R, DCAF12L2, DDX43, DMRTC1, DNAH2, DNAH3, DOK2, DPP8, DRC1, DRD3, DYNC2I2, EBF2, EFCAB3, ERAP2, ERBB4, EXOC3L4,
FAM209A, FAT4, FGF17, FGF23, FOSB, FXYD3, GADL1, GALNT13, GGN, GGT6, GIPC3, GJA4, GJB6, GMNC, GOLGA6D, GPAT3, H2AC1, H2AC15, HIGD1C, HLA-DOB, HRG, IGFBP3, IL16, IL1RAPL2, IQCF1,
IRX5, JMJD1C, KCTD4, KIAA1586, KIF5C, KITLG, KLHL1, KLRK1, KMO, KRT13, KRT15, KTN1, L2HGDH, LHB, LILRB3, LIMCH1, LIMS3, LOC124906010, LRRC37A2, LTB4R2, LURAP1L, MAMDC4, MAP2, MEIKIN, MISP,
MLC1, MME, MMP12, MMP20, MOV10L1, MPP7, MS4A5, MSMB, MST1, MTMR11, MTMR8, MUSK, MYO7B, NEU4, NEUROD2, NPIPA8, NPIPB8, NR2F2, NSRP1, NT5C1B, OOSP1, OR1B1, OR56B2, ORM2, PAG1,
PAQR6, PATE4, PCDHA3, PCDHAC1, PCDHGB4, PGLYRP2, PLEKHG7, POLR3GL, PORCN, POU2AF1, PPP3CA, PSKH2, PTGFR, QRFP, RAB36, RASL11A, RC3H1, RGPD4, RGPD5, RNF151, RNMT, ROPN1B, RYR1, S100A14, SCGB1A1,
SCN3A, SECISBP2, SENP1, SERINC4, SFXN3, SH2D6, SHE, SLAMF7, SLC17A3, SLC22A8, SLC22A9, SLC36A2, SLC6A17, SLC6A3, SLC6A4, SLC9A9, SMIM47, SMTNL1, SPATA9, SPIN3, SSX3, STAB1, STARD6, STEAP4, STRIP2,
SULT4A1, SUPT20H, SYTL4, TBC1D26, TCAF2, TEPSIN, TF, TLR6, TMC5, TMEM131L, TMEM14B, TMEM176B, TMEM52B, TMEM82, TMOD4, TMPPE, TPH1, TPPP, TRPM5, TTC38, TTC39B, TYR, UBE2U, UBQLNL, UCP3,
UGGT2, UGT1A8, UNC13C, UPK3B, USH1G, USP4, WFDC1, WNT10B, WNT3A, ZC3H13, ZDHHC11B, ZNF33B, ZNF436, ZNF85, ZNF860
